# RBFOX2 HEK293T knockdown GSE60391

Organism: Homo sapiens
Source: Enrichr library RNA-Seq Disease Gene and Drug Signatures from GEO
Set type: genes differentially expressed between conditions of a GEO RNA-seq study
Resource: http://www.ncbi.nlm.nih.gov/geo/

Up-regulated or higher (496):
ACIN1, ACLY, ACTB, ACTN4, ACTR2, ADAR, ADNP, AEN, AFF4, AKAP12, AKT2, ALDOA, ANKHD1, ANKRD11, AP1G1, AP2M1, AP3D1, APLP2, APP, ARF1, ARID1A, ARL6IP1, ARPC3, ATAD2, ATP13A3,
ATP1A1, ATP2A2, ATP5F1B, ATXN2L, B4GALT5, BAG6, BAZ1A, BAZ1B, BAZ2A, BCLAF1, BLTP2, BPTF, BRD2, BRD8, BUB3, BZW1, C8orf33, CAD, CALM2, CALM3, CALR, CALU, CAND1, CANX, CAPRIN1,
CASC3, CCAR1, CCAR2, CCNL2, CCT2, CCT3, CCT5, CCT6A, CCT8, CDC5L, CDK12, CDV3, CFL1, CHAF1A, CHD2, CHD4, CHD8, CHERP, CKAP2, CKAP5, CKB, CLPTM1L, CLTC, CNOT1, COCH,
COPA, CORO1C, COX7C, CPSF1, CREBBP, CSDE1, CSE1L, CSNK1D, CSNK1E, CTNNB1, DBN1, DDB1, DDOST, DDX1, DDX11, DDX17, DDX18, DDX21, DDX39B, DDX3X, DDX42, DDX46, DDX5, DEK, DHFR,
DHX15, DHX30, DHX9, DIAPH1, DICER1, DNAJA1, DNM2, DNMT1, DROSHA, DSP, DYNC1H1, DYNC1LI2, EDC4, EEF1D, EEF2, EFNB2, EIF1AX, EIF3A, EIF3B, EIF3C, EIF3D, EIF3G, EIF3I, EIF4A1, EIF4A2,
EIF4G1, EIF4G2, EIF4G3, EIF4H, EIF5, EIF5A, ENAH, ENO1, EP300, EPB41, EWSR1, FAM53C, FANCD2, FANCI, FASN, FLNA, FOXM1, FUS, G3BP1, GANAB, GBF1, GCN1, GNAS, GNL2, GNL3,
GOLGA8A, GOLGA8B, GPI, GSE1, GSPT1, GTF2I, GTF3C1, H3-3B, HACD3, HAUS5, HCFC1, HDGF, HDLBP, HEATR1, HERC2P2, HMGB1, HMGN1, HMGN2, HNRNPA0, HNRNPA1, HNRNPA2B1, HNRNPA3, HNRNPC, HNRNPD, HNRNPDL,
HNRNPF, HNRNPH1, HNRNPH3, HNRNPK, HNRNPL, HNRNPM, HNRNPR, HNRNPU, HP1BP3, HSP90AB1, HSP90B1, HSPA1B, HSPA4, HSPA5, HSPA8, HSPA9, HUWE1, IARS1, ID2, IGF2BP1, IK, ILF2, ILF3, IPO5, IPO7,
IQGAP1, IRAK1, ITGB1, KDM5C, KHDC4, KHDRBS1, KHSRP, KIF11, KIF23, KIF5B, KMT2B, KPNA2, KPNB1, LARP1, LBR, LENG8, LMNB1, LMNB2, LRPPRC, LSM14A, LUC7L3, MACF1, MACROH2A1, MAN2A2, MAT2A,
MATR3, MAZ, MCM2, MCM3, MCM4, MCM7, MDC1, MDM2, MED24, MED29, MKI67, MLEC, MORF4L1, MSH6, MT-CYB, MT-ND1, MT-ND2, MT-ND4, MT-ND4L, MT-ND5, MTDH, MTOR, MYBBP1A, MYBL2, MYH10,
MYH9, MYL6, NAA50, NAP1L1, NASP, NCAPD2, NGRN, NKTR, NOLC1, NONO, NOP56, NOP58, NPEPPS, NPIPB5, NPM1, NSUN2, NUCKS1, NUCLEOLIN, NUDT21, NUFIP2, NUMA1, NUP153, NUP205, NUSAP1, OAZ1,
ODC1, OGT, P4HB, PA2G4, PABPC1, PABPC4, PARP1, PARP6, PCBP1, PCBP2, PCNA, PCNT, PDAP1, PDCD11, PDCD6IP, PDIA3, PDIA6, PEG10, PGAM1, PIEZO1, PKM, PLK1, PLXNA1, PNISR, PNN,
POLE, POLG, POLR2A, POM121, PPP2CA, PPRC1, PRC1, PRDX1, PRKCSH, PRKDC, PRMT5, PRP4K, PRPF19, PRPF38B, PRPF8, PRRC2A, PRRC2B, PRRC2C, PSAP, PSMC4, PSMD11, PSMD2, PSMD3, PTBP1, PTPN11,
PUM1, RABL6, RAD21, RAF1, RAN, RANBP2, RANGAP1, RBBP4, RBM25, RBM39, RBM42, RBM5, RBM8A, RBMX, RCC2, RFWD3, RNF40, RNPS1, RPL10, RPL10A, RPL11, RPL12, RPL13, RPL36, RPL5,
RPL7L1, RPLP0, RPLP1, RPS10, RPS12, RPS15, RPS15A, RPS17, RPS19, RPS2, RPS27A, RPSA, RRP1B, RSL1D1, RSRC2, SAFB, SAFB2, SAMD4B, SBF1, SERBP1, SET, SF1, SF3A1, SF3A3, SF3B1,
SF3B2, SF3B3, SFPQ, SLC16A1, SLC1A5, SLC38A2, SLC3A2, SMARCA4, SMARCC1, SMC1A, SMC3, SMC4, SMG1, SNRNP200, SNRNP70, SON, SPAG5, SPAG9, SPEN, SPTAN1, SPTBN1, SQSTM1, SRCAP, SREK1, SRP14,
SRP9, SRRM1, SRRM2, SRRT, SRSF1, SRSF10, SRSF11, SRSF2, SRSF3, SRSF4, SRSF5, SRSF6, SRSF7, SSB, SSRP1, STAG2, STIP1, SUPT16H, SUPT5H, SUPT6H, SYNCRIP, TACC3, TARDBP, TARS1, TASOR2,
TCERG1, TCOF1, TCP1, TFRC, THRAP3, TICRR, TLN1, TM9SF3, TMBIM6, TMEM259, TMPO, TNFRSF10B, TNPO1, TNPO2, TOMM20, TOP1, TOP2A, TOPBP1, TPM4, TPX2, TRA2B, TRIM28, TRRAP, TSR1, TUBA1B,
TUBA1C, TUBB, TUBB4B, TXLNG, U2AF2, U2SURP, UBA1, UBA2, UBAP2L, UBB, UBC, UBE3C, UBR4, UBR5, UBTF, UHRF1, USP9X, VARS1, VCL, WAC, WDR1, WDR26, WDR43, WDR6, WDR62,
WNK1, XPO1, XPO5, XPO6, XRCC5, XRCC6, YBX1, YBX3, YLPM1, YME1L1, YWHAB, YWHAE, YWHAQ, YWHAZ, ZC3H11A, ZFR, ZNF146, ZNF207, ZNF512B, ZNF703, ZWINT

Down-regulated or lower (496):
ABHD14B, AC007325, AC010970, ACBD6, ACOT7, ACSS1, ACTG1, ADAM15, ADAMTS1, ADCK2, ADGRA2, ADGRB2, ADISSP, AGPAT1, AHCY, AKR1B1, ALDH1A3, ALDH2, ALDH7A1, ALKBH5, AMBN, AMOT, ANAPC11, ANKRD13B, ANKS6,
ANP32B, AP1S1, AP1S2, APLP1, APOBEC3C, ARF3, ARL2, ARL3, ARRDC4, ASNS, ASS1, ASTN1, ATOX1, ATP1A3, ATP5MC2, ATP5MG, ATP5MJ, ATP5PD, ATP6V1F, BAALC, BACC1, BAD, BASP1, BCL11B, BHLHE40,
BMP6, BST2, C11orf68, C19orf53, C1QL1, C1QL4, C6orf62, CACNG7, CAPNS1, CCDC167, CCN3, CCND2, CCNE1, CD99, CDH23, CDK16, CDK18, CDK5, CDS2, CGA, CHCHD4, CKMT1A, CKMT1B, CKS2, CMC1,
COA1, COL14A1, COL9A3, COMMD6, COMT, COQ5, COX6C, CRABP2, CRAT, CRMP1, CRYL1, CSRP2, CST3, CTD-2369P2, CTNNBIP1, CTSB, CUEDC2, CXCR4, CXorf38, CYSTM1, DAP, DBI, DBNDD2, DCAKD, DCLK1,
DDIT4, DDR1, DEPTOR, DLL3, DLX4, DLX6, DPYSL2, DTNB, EBF4, ECI2, EDEM1, EEF1A1, EEF1G, EFEMP1, EFNB3, EGFL7, EIF2S3, EIF4EBP1, ELAVL2, EML4, ENHO, ENO2, ENPP2, ERH, ETNK2,
F11R, FADS2, FAH, FAHD2CP, FAM131B, FAM131C, FAM156B, FAM162A, FEZ1, FKBP1B, FKBP8, FLOT1, FN1, FRS3, FXYD5, GALNT12, GAMT, GAPDH, GARS1, GAS6, GEMIN5, GK, GLA, GLDC, GNAZ,
GNG4, GPC3, GPR180, GRB2, GRHPR, GSTA4, GSTO1, GSTZ1, H1-10, H6PD, HAPLN3, HAUS4, HDAC11, HDHD5, HEBP1, HERC3, HES4, HES7, HIBADH, HILPDA, HINT1, HLA-DPA1, HLA-DPB1, HLA-DQB1, HMGA1,
HMGCS1, HNRNPUL1, HSD17B8, HSPB1, HSPG2, HTRA1, IAH1, ICAM5, IDH2, IDI1, IER3IP1, IFI30, IFITM1, IGFBP2, IGFBP5, IGSF21, IL32, IMMP2L, IMP3, IMPA2, INSIG1, INSM1, IRF6, IRS4, KHK,
KRT19, LAMTOR2, LDHA, LDHB, LONRF1, LOX, LOXL1, LPL, LRATD1, LRRC20, LSM2, LSM4, LTBP4, LYRM9, MAGED2, MAPK11, MAPT, MDH2, MGAT3, MGMT, MGST2, MIF, MIF4GD, MIMS2, MLLT11,
MMD, MORN4, MPST, MRPL12, MRPL24, MRPL36, MRPL51, MT-ATP6, MT-CO1, MT-CO3, MT-ND6, MTATP6P1, MTCL2, MTRNR2L1, MTRNR2L10, MTRNR2L11, MTRNR2L12, MTRNR2L6, MTRNR2L8, MYO1C, MYOM2, MZT2B, NBDY, NDRG1, NDUFA1,
NDUFS5, NEDD8, NEFL, NELL2, NENF, NEURL1B, NIPSNAP1, NIT1, NIT2, NKIRAS2, NMNAT2, NPM3, NRGN, NRM, NRN1, NT5C, NT5M, NTAQ1, NUTF2, NXPH4, OLFM2, OST4, OXLD1, PADI2, PALM,
PAQR5, PAQR8, PARK7, PARM1, PBK, PCBD1, PCK2, PDCD4, PDCL, PDE1B, PDLIM1, PDZD4, PEX2, PFN1, PGK1, PHC2, PIANP, PLEKHB1, PLLP, PMPCA, PNKD, PNP, PODXL, POLR2G, POLR2L,
PPIA, PPM1J, PPP1R14C, PPP1R1A, PPT2, PRAF2, PRDX2, PRDX5, PROCR, PRRT2, PRXL2B, PSMA2, PSME1, PTGES3, PTMS, PTP4A3, PTPRJ, PYCR1, PYGL, PYURF, QPCT, RAB25, RAB26, RAB3A, RAB3D,
RAB5A, RAB6B, RAB7A, RABAC1, RAC3, RAPGEF3, RARB, RARG, RBBP7, RBCK1, RBFOX2, RBL2, RBP7, RDM1, REEP2, RELL2, RETSAT, RGMA, RGMB, RGS10, RGS16, RHBDL3, RHPN1, RIMS3, RMI2,
RNASEK, RND2, RNF122, RNF7, RP11-466H18, RP11-572P18, RP11-641D5, RP6-24A23, RPL13A, RPL15, RPL18A, RPL19, RPL22, RPL23, RPL23A, RPL23AP42, RPL27A, RPL29, RPL3, RPL30, RPL32, RPL34, RPL36AL, RPL39, RPL41,
RPL7, RPL7A, RPL9, RPS11, RPS14, RPS16, RPS18, RPS23, RPS24, RPS3A, RPS4X, RPS8, RRAS, RUVBL2, RWDD2B, S100A11, S100A16, SAMM50, SAT1, SCAMP1, SCD, SCN4B, SDHAF4, SELENBP1, SEM1,
SEMA3F, SERGEF, SERPINF1, SFXN3, SHISA5, SLC16A2, SLC1A1, SLC25A1, SLC25A29, SLC25A6, SLC2A3, SLC39A1, SMIM10L2A, SMIM20, SMIM3, SMS, SNAP91, SNCB, SNCG, SNRPD2, SNTA1, SNX7, SPTSSA, SQLE, SSBP4,
STARD4, STK11, STK32C, STMP1, STRA13, STXBP1, SULT1A1, SUMF2, SUSD4, SYNPO, TBC1D5, TBC1D7, TBCA, TCEA2, TCEAL8, TDRP, TEX261, THBS3, TMA7, TMEM101, TMEM109, TMEM141, TMEM143, TMEM179, TMEM187,
TMEM205, TMEM255A, TMEM266, TMEM59L, TMEM9, TMSB10, TMSB4X, TMT1A, TMUB1, TNFRSF13C, TNFRSF19, TNNI3, TNNT1, TOMM6, TOMM7, TPI1, TPT1, TRIP10, TRMT112, TSC22D3, TSPAN3, TSPO, TUBA1A, TXNIP, TYMS,
UBE2E2, UBE2L6, UBE2S, UCP2, UQCR10, UQCR11, UQCRH, UQCRQ, VAMP8, VAT1, VAT1L, VDAC1, VMA21, VPS29, WFDC2, XTBD1, YIF1B, ZNF185, ZNF536, ZNF711, ZSWIM7

Study: GSE60391
